Gene list: BRD-K55187425_ON-01910_A549_24_h_1.11_um
Species: Homo sapiens
Database: Harmonizome dataset LINCS L1000 CMAP Signatures of Differentially Expressed Genes for Small Molecules
Set type: small molecule perturbation
Association: gene-small molecule associations by differential expression of gene following small molecule perturbation
Measurement: gene expression by L1000 assay

Increased expression (26):
- 1060P11.3
- ANXA3 (annexin A3)
- CCL2 (C-C motif chemokine ligand 2)
- CD8A (CD8 subunit alpha)
- CST7 (cystatin F)
- GADD45A (growth arrest and DNA damage inducible alpha)
- GLIPR1 (GLI pathogenesis related 1)
- GSN (gelsolin)
- HBEGF (heparin binding EGF like growth factor)
- IL32 (interleukin 32)
- IL7R (interleukin 7 receptor)
- ITGA6 (integrin subunit alpha 6)
- KDM3A (lysine demethylase 3A)
- KLF4 (KLF transcription factor 4)
- KLF6 (KLF transcription factor 6)
- LAMC2 (laminin subunit gamma 2)
- MECOM (MDS1 and EVI1 complex locus)
- MICAL2 (microtubule associated monooxygenase, calponin and LIM domain containing 2)
- MS4A3 (membrane spanning 4-domains A3)
- RNASE1 (ribonuclease A family member 1, pancreatic)
- RND3 (Rho family GTPase 3)
- SERPINE1 (serpin family E member 1)
- TIMP1 (TIMP metallopeptidase inhibitor 1)
- TMEM158 (transmembrane protein 158)
- TNFAIP3 (TNF alpha induced protein 3)
- WT1 (WT1 transcription factor)

Decreased expression (46):
- ITM2A (integral membrane protein 2A)
- IGFBP3 (insulin like growth factor binding protein 3)
- AKR1B10 (aldo-keto reductase family 1 member B10)
- IFIT1 (interferon induced protein with tetratricopeptide repeats 1)
- ETV1 (ETS variant transcription factor 1)
- RRM2 (ribonucleotide reductase regulatory subunit M2)
- NUSAP1 (nucleolar and spindle associated protein 1)
- C5 (complement C5)
- UBE2A (ubiquitin conjugating enzyme E2 A)
- KDM5D (lysine demethylase 5D)
- ANK3 (ankyrin 3)
- FGG (fibrinogen gamma chain)
- ABCB6 (ATP binding cassette subfamily B member 6 (LAN blood group))
- ST3GAL5 (ST3 beta-galactoside alpha-2,3-sialyltransferase 5)
- ALDH3A1 (aldehyde dehydrogenase 3 family member A1)
- IDH1 (isocitrate dehydrogenase (NADP(+)) 1)
- NOTCH3 (notch receptor 3)
- GLRX (glutaredoxin)
- SRSF7 (serine and arginine rich splicing factor 7)
- HMGB2 (high mobility group box 2)
- DDX3Y (DEAD-box helicase 3 Y-linked)
- FGA (fibrinogen alpha chain)
- SNAP25 (synaptosome associated protein 25)
- FGB (fibrinogen beta chain)
- RNF128 (ring finger protein 128)
- TMEM100 (transmembrane protein 100)
- RAP1GAP (RAP1 GTPase activating protein)
- CDK1 (cyclin dependent kinase 1)
- MDFIC (MyoD family inhibitor domain containing)
- UBE2C (ubiquitin conjugating enzyme E2 C)
- RGS2 (regulator of G protein signaling 2)
- AGR2 (anterior gradient 2, protein disulphide isomerase family member)
- ABCG2 (ATP binding cassette subfamily G member 2 (JR blood group))
- EAPP (E2F associated phosphoprotein)
- HSPA1A (heat shock protein family A (Hsp70) member 1A)
- CAMK2N1 (calcium/calmodulin dependent protein kinase II inhibitor 1)
- EIF1AY (eukaryotic translation initiation factor 1A Y-linked)
- H1-10 (H1.10 linker histone)
- KYNU (kynureninase)
- TOP2A (DNA topoisomerase II alpha)
- DTL (denticleless E3 ubiquitin protein ligase adapter)
- NEDD9 (neural precursor cell expressed, developmentally down-regulated 9)
- MAP2K6 (mitogen-activated protein kinase kinase 6)
- TSKU (tsukushi, small leucine rich proteoglycan)
- PGD (phosphogluconate dehydrogenase)
- PDE4B (phosphodiesterase 4B)
